# BRD-K33116223_-666_A375_6.0_h_10.0_um

Organism: Homo sapiens
Source: Harmonizome dataset LINCS L1000 CMAP Signatures of Differentially Expressed Genes for Small Molecules
Set type: small molecule perturbation
Association: gene-small molecule associations by differential expression of gene following small molecule perturbation
Measurement: gene expression by L1000 assay

Increased expression (55):
1060P11.3, ADGRG6, ARG2, ARNT2, BLNK, CA2, CAPG, CCR2, CD40, CHI3L1, CYP1B1, CYTIP, ENTPD1, EPB41L3, FGFR2, FTH1, GNA15, GPR137B, GREM1, H1-2, HBB, HERPUD1, HHEX, HSPA1A, HYOU1,
ISG20, KRT18, LITAF, LOC100505650, LYZ, MAP7, MEST, MSMB, NEFH, PCK2, PCNA, PMM2, PRNP, QPCT, RGCC, RHOBTB3, RRBP1, RTN1, S100A1, SEC23B, SEL1L3, SHTN1, SLC17A3, SRGN, SST,
ST18, TFAP2A, TMSB15A, TPD52L1, UBE2J1

Decreased expression (27):
- BZW2 (basic leucine zipper and W2 domains 2)
- CD59 (CD59 molecule (CD59 blood group))
- EFNB2 (ephrin B2)
- EGR3 (early growth response 3)
- FOLR1 (folate receptor alpha)
- GLS (glutaminase)
- GOLGA8A (golgin A8 family member A)
- GPM6B (glycoprotein M6B)
- IGF1R (insulin like growth factor 1 receptor)
- IL13RA2 (interleukin 13 receptor subunit alpha 2)
- KLF10 (KLF transcription factor 10)
- KLF5 (KLF transcription factor 5)
- LOX (lysyl oxidase)
- MARCKS (myristoylated alanine rich protein kinase C substrate)
- NOTCH3 (notch receptor 3)
- PFN2 (profilin 2)
- PIK3R1 (phosphoinositide-3-kinase regulatory subunit 1)
- PTN (pleiotrophin)
- PTX3 (pentraxin 3)
- SORL1 (sortilin related receptor 1)
- SRPX (sushi repeat containing protein X-linked)
- TENT5A (terminal nucleotidyltransferase 5A)
- TIMP3 (TIMP metallopeptidase inhibitor 3)
- TWIST1 (twist family bHLH transcription factor 1)
- TYRP1 (tyrosinase related protein 1)
- UBE2E3 (ubiquitin conjugating enzyme E2 E3)
- UGCG (UDP-glucose ceramide glucosyltransferase)
